Organism: Homo sapiens
Source: CM4AI KOLF21J CRISPRi Gene Perturbation Atlas, Harmonizome

Up-regulated genes (223):
RGS11 ALDH1A1 CFB TNFRSF18 DET1 LCNL1 GCSAM GLRX3 PCARE SLC22A7 OTUD6A CMTM7 MROH5 NOG SHBG SYCP2 ARL5C CCDC38 NKX6-2 HNF1A PRDM6 FRG2C PCDHGB3 PTER ITGA6
CLEC4A TDO2 GPR62 TBX22 H2AC1 ALAS2 DDX4 OAS3 OR10A6 RHAG FAM167A SIM2 CBY2 ANXA9 DRP2 COL15A1 BMP8A LYVE1 PATE1 VPREB3 ZC3H12D CRB1 C18orf63 ERVV-1 FANK1
SPINK14 A2M POLG H2BC3 SLC25A41 AVP CLEC19A TGM5 CFAP206 MYZAP OR10A2 OR52H1 RNF224 EDAR CMTM2 PNMA8B TMEM31 PNOC COMMD3 PGR AIFM3 MORN5 PLA2G6 ECM1 CD74
IER5L SPINK13 RNF227 SMIM47 GLUD2 NUTM2A CCDC152 PCDHGA9 CD34 VMO1 TMPRSS9 OR2B6 BGN CHRDL2 PNPLA1 CMTM5 C17orf107 PTPRN HCST DCAF12L2 PRR15L ADAD2 DRD1 WFDC1 SIAH3
POLA2 PAX9 MED30 PLCXD2 PLA2G2A TSPAN17 SPX MYF6 EBF3 CD86 CLDN2 KCNK4 TERB1 CEMP1 OR2A42 AHSG PCDH20 TM4SF20 IL36R DPF3 DYNAP FNDC7 SPRR2A ZNF404 CFAP74
ANKRD53 H3C3 EPHX4 TEX29 PAX7 PACSIN2 SLC7A13 EPO OXER1 PCDHAC2 HTR3B FOLR1 MZT1 PNMA6F IZUMO4 HPD MAL SLC35D3 TNS4 KY CHRNA6 LMX1A GLYATL3 LRRC72 PPM1D
TAF7L SOST ATP13A5 H3-7 PCDHB4 FBXO40 HORMAD1 PSKH2 PCDHB11 PSMC3 ETNPPL NPFF STMND1 COXFA4L3 ZPLD1 PLCH1 TMEM44 ISM1 CHRFAM7A AMBP SLC5A7 SLC25A34 ITGBL1 NRN1 OR9Q1
NWD1 FER1L5 MMP13 BTC TSNAXIP1 UBC TMPPE ZC3HC1 VSIG2 ARGFX RNF220 FAM209A ERVW-1 IL9R IL11RA UHMK1 PLCZ1 IL37 RNASE7 EFCAB9 RASSF1 ABCG4 LGALS3BP CXCR2 SMARCC1
PITX1 CCDC70 KHDC1L MYBPHL SNTB1 CCL27 KLHDC8A NPAS4 SCN10A PDSS1 SLC29A4 NLRP14 SLC28A3 PSG9 F2RL3 PTPRH CD27 C14orf39 RAMP3 H3C13 HSPA1L PRICKLE4 OAZ2

Silenced gene: LRRC34
